Set: BRD-K51556300_-666_MCF7_24.0_h_10.0_um
Species: Homo sapiens
Database: Harmonizome dataset LINCS L1000 CMAP Signatures of Differentially Expressed Genes for Small Molecules
Set type: small molecule perturbation
Association: gene-small molecule associations by differential expression of gene following small molecule perturbation
Measurement: gene expression by L1000 assay

Increased expression (99):
- FOXO4 (forkhead box O4)
- SLC2A6 (solute carrier family 2 member 6)
- LPAR6 (lysophosphatidic acid receptor 6)
- ALDOC (aldolase, fructose-bisphosphate C)
- DGKA (diacylglycerol kinase alpha)
- PON3 (paraoxonase 3)
- IL32 (interleukin 32)
- CEBPA (CCAAT enhancer binding protein alpha)
- DDIT4 (DNA damage inducible transcript 4)
- FBLN1 (fibulin 1)
- SAT1 (spermidine/spermine N1-acetyltransferase 1)
- UBE2L6 (ubiquitin conjugating enzyme E2 L6)
- TMSB15A (thymosin beta 15A)
- SST (somatostatin)
- TIMP3 (TIMP metallopeptidase inhibitor 3)
- CAMK2N1 (calcium/calmodulin dependent protein kinase II inhibitor 1)
- PLAU (plasminogen activator, urokinase)
- ENO2 (enolase 2)
- FN1 (fibronectin 1)
- BTG1 (BTG anti-proliferation factor 1)
- CST3 (cystatin C)
- SCGB2A1 (secretoglobin family 2A member 1)
- NELL2 (neural EGFL like 2)
- RNASE1 (ribonuclease A family member 1, pancreatic)
- 1060P11.3
- LDOC1 (LDOC1 regulator of NFKB signaling)
- PRUNE2 (prune homolog 2 with BCH domain)
- CPA3 (carboxypeptidase A3)
- TNNT1 (troponin T1, slow skeletal type)
- SYT1 (synaptotagmin 1)
- ZNF91 (zinc finger protein 91)
- CD14 (CD14 molecule)
- SCGB2A2 (secretoglobin family 2A member 2)
- PDZK1IP1 (PDZK1 interacting protein 1)
- F13A1 (coagulation factor XIII A chain)
- PLIN2 (perilipin 2)
- MT1X (metallothionein 1X)
- SNAI2 (snail family transcriptional repressor 2)
- ECM1 (extracellular matrix protein 1)
- TRD (T cell receptor delta locus)
- PDLIM3 (PDZ and LIM domain 3)
- HSPA6 (heat shock protein family A (Hsp70) member 6)
- FADS2 (fatty acid desaturase 2)
- PLPP3 (phospholipid phosphatase 3)
- IRF9 (interferon regulatory factor 9)
- XIST (X inactive specific transcript)
- PFKM (phosphofructokinase, muscle)
- CEACAM6 (CEA cell adhesion molecule 6)
- RCBTB2 (RCC1 and BTB domain containing protein 2)
- DENND1B (DENN domain containing 1B)
- VCAN (versican)
- SLC6A8 (solute carrier family 6 member 8)
- FCGBP (Fc gamma binding protein)
- PAWR (pro-apoptotic WT1 regulator)
- CD163 (CD163 molecule)
- NDRG1 (N-myc downstream regulated 1)
- SFRP1 (secreted frizzled related protein 1)
- PPBP (pro-platelet basic protein)
- SPON2 (spondin 2)
- S100A8 (S100 calcium binding protein A8)
- EFNA1 (ephrin A1)
- PDGFRA (platelet derived growth factor receptor alpha)
- IFI6 (interferon alpha inducible protein 6)
- PLA2G2A (phospholipase A2 group IIA)
- HMOX1 (heme oxygenase 1)
- CLC (Charcot-Leyden crystal galectin)
- ADM (adrenomedullin)
- PRAF2 (PRA1 domain family member 2)
- NUCB2 (nucleobindin 2)
- ID4 (inhibitor of DNA binding 4)
- COL1A1 (collagen type I alpha 1 chain)
- LOXL2 (lysyl oxidase like 2)
- DHRS7 (dehydrogenase/reductase 7)
- TSPAN5 (tetraspanin 5)
- EPAS1 (endothelial PAS domain protein 1)
- STC1 (stanniocalcin 1)
- SLC2A3 (solute carrier family 2 member 3)
- UCHL1 (ubiquitin C-terminal hydrolase L1)
- S100A14 (S100 calcium binding protein A14)
- HBB (hemoglobin subunit beta)
- NIBAN1 (niban apoptosis regulator 1)
- ALDOB (aldolase, fructose-bisphosphate B)
- CFD (complement factor D)
- TRDV3 (T cell receptor delta variable 3)
- PSAP (prosaposin)
- EPHX1 (epoxide hydrolase 1)
- PRSS8 (serine protease 8)
- COL6A2 (collagen type VI alpha 2 chain)
- VIM (vimentin)
- CD36 (CD36 molecule (CD36 blood group))
- FABP4 (fatty acid binding protein 4)
- MLLT11 (MLLT11 transcription factor 7 cofactor)
- SERPINA1 (serpin family A member 1)
- TWF2 (twinfilin actin binding protein 2)
- GLRX (glutaredoxin)
- PCSK1N (proprotein convertase subtilisin/kexin type 1 inhibitor)
- IFITM1 (interferon induced transmembrane protein 1)
- VSIG4 (V-set and immunoglobulin domain containing 4)
- TXNIP (thioredoxin interacting protein)

Decreased expression (119):
- PSMG1 (proteasome assembly chaperone 1)
- PARP2 (poly(ADP-ribose) polymerase 2)
- CXCL13 (C-X-C motif chemokine ligand 13)
- MAD2L1 (mitotic arrest deficient 2 like 1)
- OXTR (oxytocin receptor)
- ADI1 (acireductone dioxygenase 1)
- TRIP13 (thyroid hormone receptor interactor 13)
- GINS2 (GINS complex subunit 2)
- USP1 (ubiquitin specific peptidase 1)
- MBNL1 (muscleblind like splicing regulator 1)
- XPO7 (exportin 7)
- FANCI (FA complementation group I)
- XPO1 (exportin 1)
- CDC25A (cell division cycle 25A)
- ODC1 (ornithine decarboxylase 1)
- PPIH (peptidylprolyl isomerase H)
- WDR12 (WD repeat domain 12)
- PCLAF (PCNA clamp associated factor)
- PAK1IP1 (PAK1 interacting protein 1)
- NCAPH (non-SMC condensin I complex subunit H)
- BIRC5 (baculoviral IAP repeat containing 5)
- DUT (deoxyuridine triphosphatase)
- AGPAT5 (1-acylglycerol-3-phosphate O-acyltransferase 5)
- UBE2S (ubiquitin conjugating enzyme E2 S)
- PBK (PDZ binding kinase)
- TOP2A (DNA topoisomerase II alpha)
- NUP98 (nucleoporin 98 and 96 precursor)
- ARL6IP1 (ARL6 interacting reticulophagy regulator 1)
- DNAJC9 (DnaJ heat shock protein family (Hsp40) member C9)
- ICAM3 (intercellular adhesion molecule 3)
- DLGAP5 (DLG associated protein 5)
- DNAJC2 (DnaJ heat shock protein family (Hsp40) member C2)
- CHPT1 (choline phosphotransferase 1)
- ENOPH1 (enolase-phosphatase 1)
- EBNA1BP2 (EBNA1 binding protein 2)
- CENPA (centromere protein A)
- PNN (pinin, desmosome associated protein)
- DKC1 (dyskerin pseudouridine synthase 1)
- BUB1 (BUB1 mitotic checkpoint serine/threonine kinase)
- CENPU (centromere protein U)
- RAB40B (RAB40B, member RAS oncogene family)
- TCL1A (TCL1 family AKT coactivator A)
- CENPM (centromere protein M)
- SUV39H1 (SUV39H1 histone lysine methyltransferase)
- DTL (denticleless E3 ubiquitin protein ligase adapter)
- PTDSS1 (phosphatidylserine synthase 1)
- EGR3 (early growth response 3)
- PRC1 (protein regulator of cytokinesis 1)
- RAD54B (RAD54 homolog B)
- RFC5 (replication factor C subunit 5)
- RRP12 (ribosomal RNA processing 12 homolog)
- CDK1 (cyclin dependent kinase 1)
- EIF5B (eukaryotic translation initiation factor 5B)
- SPDL1 (spindle apparatus coiled-coil protein 1)
- MYO5C (myosin VC)
- DNAJA1 (DnaJ heat shock protein family (Hsp40) member A1)
- RRP1B (ribosomal RNA processing 1B)
- SEH1L (SEH1 like nucleoporin)
- XBP1 (X-box binding protein 1)
- NOLC1 (nucleolar and coiled-body phosphoprotein 1)
- MCM5 (minichromosome maintenance complex component 5)
- HSPD1 (heat shock protein family D (Hsp60) member 1)
- RRM1 (ribonucleotide reductase catalytic subunit M1)
- CKS2 (CDC28 protein kinase regulatory subunit 2)
- SMC2 (structural maintenance of chromosomes 2)
- NAT10 (N-acetyltransferase 10)
- EIF1AY (eukaryotic translation initiation factor 1A Y-linked)
- HACD2 (3-hydroxyacyl-CoA dehydratase 2)
- NFIB (nuclear factor I B)
- MCM7 (minichromosome maintenance complex component 7)
- RPS4Y1 (ribosomal protein S4 Y-linked 1)
- TYMS (thymidylate synthetase)
- CCNA2 (cyclin A2)
- WDR1 (WD repeat domain 1)
- BRCA1 (BRCA1 DNA repair associated)
- RBM15 (RNA binding motif protein 15)
- FAM30A (family with sequence similarity 30 member A)
- PRPF4 (pre-mRNA splicing tri-snRNP complex factor PRPF4)
- PAICS (phosphoribosylaminoimidazole carboxylase and phosphoribosylaminoimidazolesuccinocarboxamide synthase)
- CENPN (centromere protein N)
- CDC6 (cell division cycle 6)
- PCNA (proliferating cell nuclear antigen)
- HSPA4L (heat shock protein family A (Hsp70) member 4 like)
- NDC1 (NDC1 transmembrane nucleoporin)
- MCM3 (minichromosome maintenance complex component 3)
- DDX3Y (DEAD-box helicase 3 Y-linked)
- TSPYL5 (TSPY like 5)
- PPIF (peptidylprolyl isomerase F)
- GNL3 (G protein nucleolar 3)
- COCH (cochlin)
- ORC6 (origin recognition complex subunit 6)
- DBF4 (DBF4-CDC7 kinase regulatory subunit)
- PRPS2 (phosphoribosyl pyrophosphate synthetase 2)
- ITGB3BP (integrin subunit beta 3 binding protein)
- CCNB2 (cyclin B2)
- HMGB2 (high mobility group box 2)
- MSMB (microseminoprotein beta)
- FEN1 (flap structure-specific endonuclease 1)
- MYCBP (MYC binding protein)
- KIF20A (kinesin family member 20A)
- TACC3 (transforming acidic coiled-coil containing protein 3)
- ARPP19 (cAMP regulated phosphoprotein 19)
- PLAGL1 (PLAG1 like zinc finger 1)
- UBAP2 (ubiquitin associated protein 2)
- CEP55 (centrosomal protein 55)
- ZWINT (ZW10 interacting kinetochore protein)
- CHMP4A (charged multivesicular body protein 4A)
- MELK (maternal embryonic leucine zipper kinase)
- VRK1 (VRK serine/threonine kinase 1)
- NBN (nibrin)
- LIG1 (DNA ligase 1)
- CKS1B (CDC28 protein kinase regulatory subunit 1B)
- CSE1L (chromosome segregation 1 like)
- SRSF7 (serine and arginine rich splicing factor 7)
- NUP62 (nucleoporin 62)
- EED (embryonic ectoderm development)
- KIF2C (kinesin family member 2C)
- RFC2 (replication factor C subunit 2)
- ISOC1 (isochorismatase domain containing 1)
